Organism: Mus musculus
Source: Enrichr library SysMyo Muscle Gene Sets
Set type: genes differentially expressed in disease samples or models against controls
Resource: http://sys-myo.rhcloud.com/

Down-regulated or lower (181):
Spsb4, Otulin, Sh3bp5, Lamb1, Ampd3, Tfcp2l1, Myom3, Ankrd6, Myoz2, Amhr2, Syncrip, Ccl11, Nrap, Psmd8, Acot7, Cadm4, 0610009L18Rik, Tpm3, Pmp22, Pdlim1, Bdh1, Smyd2, Dusp14, Scube2, 5031425E22Rik,
Cd55, Niban1, Neto2, Spns2, Ptpn3, Chrnb1, Myh2, Gadl1, Fgf1, Slc15a5, Tnnt1, Fxyd6, Nrn1, Klhl23, Ca14, Bmper, Nuak1, Nnt, Popdc1, Inpp5a, Gfer, Adprhl1, Serpinb6a, Tekt1, Ccnyl1,
Ppp1r27, Utp11, Vamp8, Hoxd10, 9530018H14Rik, Zfp52, Ncmap, Zfp784, Sim2, Tmem100, Anxa7, Fgf7, Hoxd9, Tnni1, Ugt8a, Hoxa11, Dusp18, 1110046J04Rik, Khdrbs3, Tpbgl, Fzd9, Mss51, Nek6, Lrrc52, Gm15934,
Csrp3, Fhl2, Atp1a1, Slc12a4, Sorl1, Rab11fip5, Cdkn2c, Pthlh, Wfdc1, Pcp4l1, Prune2, Eda2r, Actn2, Uaca, Mbp, Cerox1, Sorbs1, Retreg1, Smtnl1, Uqcc5, Camta1, Tbc1d1, Vps72, Mal, Smtnl2,
Tnnc1, Rps20, Musk, 5031439G07Rik, Acsl6, Ctnnal1, Gm13889, Agpat3, Prx, Ppargc1a, Mpz, Smpdl3b, Myl4, Ndrg1, Hsd11b1, Zfp9, Ca3, Egln3, Pkig, Inpp4b, Lrrn1, Pla2g12a, Apol6, Vat1l, Cbr2,
Lzts1, Ppp1r3d, Myl2, Hsd17b7, Lynx1, Rps14, Palmd, Fbln5, Ttc7b, Abtb2, Gck, Drp2, Chrna1, Optn, Hoxa11os, Arhgap24, 1700025G04Rik, Erbin, Peli2, Ntmt2, Slc30a2, Aldh1a2, Plekho1, Hspb7, Abcc1,
F2r, Esrrg, Popdc3, Hk2, Ppm1b, Ctxn3, Slc4a4, Gsto1, Col9a1, Pitpna, Srpk3, Hoxd8, Pacrg, Homer2, Ift81, Dnase1, Nqo1, Golm1, Fhl1, Bcl2, Ttc9, Slc47a1, Enox2, Thbs4, Tppp3,
Gcnt2, P3h2, Cdk19, Rapgef1, St3gal5, A330094K24Rik

Gene set: MGS822 Murine age20wk high fat diet quad v gastroc GSE17576
Study: GSE17576
